Gene set: ABL2 knockdown 96h MCF7
Species: Homo sapiens
Database: Enrichr library L1000 Kinase and GPCR Perturbations
Set type: genes differentially expressed after knockdown, knockout, mutation or overexpression of the named gene
Resource: https://clue.io/

Up-regulated or higher (300):
MTNR1B, KIR3DX1, PHKG2, AHDC1, ITPKA, GTPBP10, ZHX3, KRTAP4-7, ACTR6, PMCHL1, ACOX3, KLRC4, CARD9, TSPY1, ANKMY1, ASIP, PCDHB11, RPL3, CEP41, SLC25A6, RTCA, PLCH1, COX10, KIR3DS1, ZNF276,
GRIN2D, ARMC9, RPA4, CROCCP3, TACR3, CARD14, WNT11, CA5B, UBE2D4, GABRQ, MAGEL2, GUCY2D, ADCY9, HCRTR2, PLEKHA8P1, ERICH1, WNT2B, LOC145678, PLA2R1, CYP21A2, PRR14L, TP73, KDM5A, RENBP, HCRT,
ABTB2, TECPR2, TPT1, PTPRT, KLRD1, HR44, HRH4, IFT70A, TLL2, GPR135, PGLYRP4, CTAGE11P, SLC23A2, KIF17, FBXW4P1, POU3F3, RPS2P45, EMC1, ASTN1, PCSK6, SNTG2, CASS4, LBX1, MINK1, MAS1,
RFX3, SLC38A7, ADAM5, ZNF236, STX2, ABCB9, OR10H2, MAPRE2, VPS41, GEMIN8, FBXO22, MCOLN1, SYT13, ADARB2, CFAP74, CHRNB3, MMP27, IL36A, TRGV5, LLPH, CDKL2, ARMH3, CHST10, ITGB1, NFE2L2,
DRC11, HOXA6, RPL24, RARB, GSTA3, TRPC5, ASCL3, EPS15L1, TRPC2, NPPC, SIGLEC6, HIF3A, S100G, PAPOLG, TEX28, VPS50, TMEM53, F2RL2, KLHL18, SBNO1, AMH, NTN1, ENOX2, AGFG2, NAA40,
ZNF614, MTSS1, CLN8, RABEP2, LOC441204, SIRT4, KIR3DL3, KRT19, KIR2DS2, CCDC30, EFNA2, BEND5, SPHK2, ATP6V1D, ARHGAP24, H4C4, SMG6, MYCBP, GPR162, RCVRN, SP4, NPY6RP, RSPH14, AVPR1A, NKIRAS2,
ZNF132, FOXB1, PACRG, KPLCE, HBB, ATXN7L1, HOXA4, GFRA2, TMLHE, CRACDL, CTCF, GP9, JAK3, KAZN, ESR2, CEP162, STK4, KRT33B, CYSLTR1, CNTN2, VPS53, PCDHGA3, NCR1, F2RL3, BCL9,
DNAH2, TLN2, IFNW1, HIC1, VPS26A, FOXN3-AS2, B4GALT3, APC, OPRK1, GBX1, PPFIA3, RBM26, PMS2P4, KIR3DL1, TH, FBXO42, GPATCH4, R3HDM1, PIK3CG, CD160, SALL2, LTC4S, MED8, NRG2, CNOT4,
UBOX5, EFR3B, HSD17B14, DYRK1A, ZNF440, FSCN2, CNTNAP1, GRIN2A, PCDHGA9, RPS6, SYN3, SLC17A6, SLC19A4P, DIAPH2-AS1, NECAB3, SLC24A2, PCDHGA8, GNRHR, SNX29, KRTAP5-9, SEC14L3, KCNQ4, NEK11, H2BC14, CALY,
NFATC4, IL37, TSNAX, ACVR1B, ST7L, OR2B2, ADAMTSL4, LOC100287483, SOCS1, ZNF175, NIPSNAP3B, SNORA21, CRYBB3, RABL3, NOL10, MPL, SEMA7A, FAM204A, IGHG1, ASB4, MPIG6B, FBXW2, KIR2DL3, RNF8, FLRT1,
CNNM2, GTPBP1, SIK2, CTAG2, LOC100129648, GOLGA6A, TNFSF9, BTRC, PYGO1, INE1, GABRA3, ZNF324B, IL5RA, EPB41L5, RASAL2, TULP1, ANKRD26, SCUBE3, GPR50, GCNT4, HOXA2, LOC92249, KCNJ14, LRRC37BP1, LOC51145,
GABRR2, ANKRD55, TAS2R14, CMA1, GARNL3, URB1, TTC28, PCDHA6, DLGAP1, AJAP1, CADM4, CDH20, DYM, ZNF695, CROCC, SCAND2P, LILRA5, FKBPL, DISC1, ATP6V0A4, CACNA1G, BTN2A3P, PPP3CA, ASMTL-AS1, STX6

Down-regulated or lower (300):
ZBTB7B, SPACA1, ANK1, CYTH4, SULT1B1, FEZ2, IL13, SLC66A3, TRADD, MAP3K10, ADM2, KLHL1, LGALS14, CCKAR, TRBC2, CD300C, PPEF2, MTNAP1, CNPY4, SRCAP, TBL1Y, HUWE1, TNFSF15, INSL5, ZNF471,
RPN1, C3orf36, GSTT4, KRT36, THOC5, HNRNPU, OR3A1, H3-3B, TLX2, GPR32, PDS5A, EFCAB6, HECW1, LOC730227, SUGP1, PRDM1, GAD2, BPNT1, PRDM10, CYP2D6, NAT9, SLC1A7, ZNF646, PRKACG, DKFZP434A062,
H4C13, MYH14, ESRRB, KTN1, TUBGCP2, BTNL2, ATG5, PRODH2, ZNF821, TMC7, NRAP, SEC24D, LOC100131532, RORB, CCZ1, ERN2, NCAPH2, EEF2, IFNA16, SP1, SNTB2, RPAP2, MIF, RNF186, OR2W1,
MAST1, ADAMTS7, IMPG2, TRDN, MAU2, SLAMF8, PCDH1, TUB, SSTR1, MACROH2A1, CRYBB2, AKIRIN2-AS1, NUP54, ALG3, UFSP2, BRME1, EXOC6B, GLP1R, ZC3H7B, CHST5, PAXBP1, AOC2, FAM215A, SAP30L, HPS6,
GOLGA2P5, OTUD7B, FAM182B, CD4, HS3ST3B1, SOX1, HNF4A, ZNF613, RPL36AL, AOC4P, CNGB3, ENTPD2, GUCY2C, RBP3, ATP2B3, RPS3A, KCNAB3, LY6G6E, VAC14, TCAP, FOXD2, DOC2B, SLC22A13, CASQ1, LRRC14,
FBXO24, TLR8, B4GALT7, LMAN1L, BAIAP2L2, HEMK1, CACNA1S, TP53I11, THAP3, CHMP4A, CDKL5, IQSEC2, SLC34A1, MEPE, GGA3, ZNF44, HTR4, ADCY10, BRF1, CDX2, C13ORF41, LTB4R2, TAB2, GPR12, KRT3,
TCP10L, MYL3, ARMC7, CNGB1, PPARA, SDHB, MED25, MCM3AP, ZXDB, PRO2012, RGR, SCN2B, OVOL1, E2F4, H3-4, RPL3L, VSX1, TLE3, RRN3P1, FRS2, AFDN, CAMKK2, ZNF839, VIP, LRRC19,
NECTIN1, MBOAT7, CACNA1B, POLR2J2, PKP3, LRAT, KCNK13, PBOV1, FCGR1A, NUP85, TRAM1, SH2D3A, IARS1, USP22, TTC38, NOCT, POLR2I, B3GALT1, PCNX1, TRPV4, HES2, SSTR3, LDB3, OPRL1, POLG,
CRYGC, MAP2K7, KIAA0408, MAPKAPK5-AS1, ITFG2, PCDHB17P, INSRR, GM2A, SSTR5, SIGLEC7, MXD3, TNNT3, LOC400084, CRYBA4, TMEM94, MASP1, RBMY2FP, HEXA-AS1, CHRNA6, PKNOX1, AFAP1, SLC52A1, RPL13, YIF1B, GLRA3,
CGREF1, CREB1, SPIN2A, NAG18, STRN, AKAP3, C22orf46P, VHL, FOXP3, SIVA1, KLHL36, OGFR, PCDHGA11, AGAP2, NCF4, SLC25A4, BMP8A, TNFRSF9, CATSPERB, ACTN2, PPP1R3A, HAB1, EXD3, FABP2, ADRA1B,
POU4F3, AVPR2, SRP72, VCPIP1, ST8SIA2, ZNF335, SOX14, ZSCAN32, ALPG, DHX15, MBD2, ZIC4, TUT1, VENTX, RARG, SLC12A4, WNT8B, HNRNPH1, SLC13A2, TRMT44, KCNJ5, KCNH1, SAP30BP, KIAA0087, NPHP1,
TUBA8, PMFBP1, MTMR10, ANKRD40CL, NDUFAF5, TCF3, CACNB1, CATR1, TGM5, OR12D2, TUBB7P, DGKE, IL17A, SUMO4, MLNR, GJB1, SLC28A2, IFNA8, RTEL1, TAS2R8, IL9R, MERTK, ST14, CCDC57, HNRNPD
